# LJP005 MCF7 24H-dovitinib-10

Organism: Homo sapiens
Source: Enrichr library LINCS L1000 Chem Pert
Set type: genes differentially expressed after treatment with a drug or compound
Resource: https://clue.io/

Up-regulated or higher (97):
- ABCC1 (ATP binding cassette subfamily C member 1 (ABCC1 blood group))
- ABCC3 (ATP binding cassette subfamily C member 3)
- ABCG1 (ATP binding cassette subfamily G member 1)
- AREG (amphiregulin)
- ASCL1 (achaete-scute family bHLH transcription factor 1)
- ATP2B1 (ATPase plasma membrane Ca2+ transporting 1)
- ATP6AP1 (ATPase H+ transporting accessory protein 1)
- BDKRB2 (bradykinin receptor B2)
- BNIP3L (BCL2 interacting protein 3 like)
- CCL20 (C-C motif chemokine ligand 20)
- CCND2 (cyclin D2)
- CCNG1 (cyclin G1)
- CD46 (CD46 molecule)
- CD55 (CD55 molecule (Cromer blood group))
- CDKN1A (cyclin dependent kinase inhibitor 1A)
- CEACAM6 (CEA cell adhesion molecule 6)
- CEMIP2 (cell migration inducing hyaluronidase 2)
- COL9A2 (collagen type IX alpha 2 chain)
- CST3 (cystatin C)
- CXCL10 (C-X-C motif chemokine ligand 10)
- DDB2 (damage specific DNA binding protein 2)
- DDX17 (DEAD-box helicase 17)
- DNAJC12 (DnaJ heat shock protein family (Hsp40) member C12)
- DUSP1 (dual specificity phosphatase 1)
- DUSP4 (dual specificity phosphatase 4)
- ENO2 (enolase 2)
- ERBB2 (erb-b2 receptor tyrosine kinase 2)
- FBN2 (fibrillin 2)
- FOLR1 (folate receptor alpha)
- FOXO4 (forkhead box O4)
- FXYD3 (FXYD domain containing ion transport regulator 3)
- GBE1 (1,4-alpha-glucan branching enzyme 1)
- GDF15 (growth differentiation factor 15)
- GLRX (glutaredoxin)
- GOLGA8A (golgin A8 family member A)
- GOLGA8B (golgin A8 family member B)
- HES1 (hes family bHLH transcription factor 1)
- HSBP1 (heat shock factor binding protein 1)
- IDS (iduronate 2-sulfatase)
- IFI27 (interferon alpha inducible protein 27)
- IFI6 (interferon alpha inducible protein 6)
- IL32 (interleukin 32)
- INSIG1 (insulin induced gene 1)
- IRS2 (insulin receptor substrate 2)
- ISCU (iron-sulfur cluster assembly enzyme)
- ISG20 (interferon stimulated exonuclease gene 20)
- ITGAV (integrin subunit alpha V)
- KLHL24 (kelch like family member 24)
- KRT13 (keratin 13)
- LAMP2 (lysosome associated membrane protein 2)
- LDLR (low density lipoprotein receptor)
- LIMCH1 (LIM and calponin homology domains 1)
- MAL (mal, T cell differentiation protein (MAL blood group))
- MAOA (monoamine oxidase A)
- MITF (melanocyte inducing transcription factor)
- MSMO1 (methylsterol monooxygenase 1)
- MTCL1 (microtubule crosslinking factor 1)
- MXI1 (MAX interactor 1, dimerization protein)
- MYO6 (myosin VI)
- NDRG1 (N-myc downstream regulated 1)
- NEDD9 (neural precursor cell expressed, developmentally down-regulated 9)
- NR3C1 (nuclear receptor subfamily 3 group C member 1)
- P4HTM (prolyl 4-hydroxylase, transmembrane)
- PERP (p53 apoptosis effector related to PMP22)
- PIK3IP1 (phosphoinositide-3-kinase interacting protein 1)
- RAP1GAP (RAP1 GTPase activating protein)
- RASSF2 (Ras association domain family member 2)
- RNF128 (ring finger protein 128)
- RPS27L (ribosomal protein S27 like)
- RPS4Y1 (ribosomal protein S4 Y-linked 1)
- RRAGD (Ras related GTP binding D)
- SAMD4A (sterile alpha motif domain containing 4A)
- SAT1 (spermidine/spermine N1-acetyltransferase 1)
- SCNN1A (sodium channel epithelial 1 subunit alpha)
- SERINC1 (serine incorporator 1)
- SESN1 (sestrin 1)
- SLC12A2 (solute carrier family 12 member 2)
- SPTSSA (serine palmitoyltransferase small subunit A)
- STAT1 (signal transducer and activator of transcription 1)
- TAP1 (transporter 1, ATP binding cassette subfamily B member)
- TAPBP (TAP binding protein)
- TBX3 (T-box transcription factor 3)
- TENT5A (terminal nucleotidyltransferase 5A)
- TESC (tescalcin)
- TFPI (tissue factor pathway inhibitor)
- TGM2 (transglutaminase 2)
- TIPARP (TCDD inducible poly(ADP-ribose) polymerase)
- TMEM45A (transmembrane protein 45A)
- TMEM59 (transmembrane protein 59)
- TPP1 (tripeptidyl peptidase 1)
- TRIM22 (tripartite motif containing 22)
- TSPAN3 (tetraspanin 3)
- TXNIP (thioredoxin interacting protein)
- WDR45 (WD repeat domain 45)
- WSB1 (WD repeat and SOCS box containing 1)
- YPEL5 (yippee like 5)
- ZMAT3 (zinc finger matrin-type 3)

Down-regulated or lower (170):
ANP32E, APOBEC3B, ASF1B, ASPM, ASRGL1, ATAD2, AURKA, AURKB, BARD1, BIN1, BIRC5, BLMH, BOP1, BUB1, CA12, CCNA2, CCNB2, CCNE2, CCNF, CD36, CDC20, CDC42, CDC45, CDC6, CDCA3,
CDCA8, CDK1, CDK2, CDKN2C, CDKN3, CDT1, CENPA, CENPE, CENPF, CENPN, CENPU, CEP55, CHEK1, CHRDL1, CILP, CKS1B, COTL1, CXCL12, CXCL14, DBF4, DHFR, DLGAP5, DSCC1, DTL, EFEMP1,
EIF5, EIF5A, ESPL1, EZH2, FABP5, FANCG, FANCI, FEN1, FOXM1, GABRP, GINS1, GINS2, GTSE1, H2AX, HAUS4, HJURP, HMGB2, HMMR, HNRNPAB, HPRT1, IFRD2, IMPA2, KIF11, KIF15, KIF18B,
KIF20A, KIF23, KIF4A, KPNA2, LAMP5, LIG1, LMNB1, LMNB2, LTF, MAD2L1, MCM10, MCM2, MCM3, MCM4, MCM5, MCM6, MCM7, MIS18A, MKI67, MTHFD1, MYBL2, NCAPG, NCAPG2, NCAPH, NDC80,
NEK2, NFIB, NID2, NUSAP1, OIP5, PAFAH1B3, PAICS, PARP2, PAX6, PBK, PCLAF, PHGDH, PIMREG, PLK1, PLSCR1, POLD2, POLE2, PRC1, PRIM1, PSIP1, PTTG1, PUF60, RACGAP1, RANBP1, RBBP8,
RFC2, RFC3, RFC4, RIMS3, RNASEH2A, RRM1, RRM2, RTN1, SCGB1D2, SCGB2A2, SEPTIN11, SMC4, SPC25, SRD5A1, SRM, SRSF2, SRSF3, STMN1, SUV39H1, TACC3, TCN1, TIMELESS, TK1, TMEM176A, TMEM176B,
TMPO, TMSB15A, TOP2A, TPX2, TRA2B, TRIL, TRIP13, TRMT5, TTK, TUBA4A, TUBB, TUBB3, TUBB4B, TYMS, UBE2C, UBE2S, VRK1, YKT6, YWHAH, ZWINT
